Gene set: BRD-K57080016_selumetinib_HEPG2_24_h_3.33_um
Species: Homo sapiens
Database: Harmonizome dataset LINCS L1000 CMAP Signatures of Differentially Expressed Genes for Small Molecules
Set type: small molecule perturbation
Association: gene-small molecule associations by differential expression of gene following small molecule perturbation
Measurement: gene expression by L1000 assay

Increased expression (80):
LMO2 MINDY1 GPER1 ACAT2 YPEL5 GPM6B MAF KLF4 CLDN8 GPRC5B AKR1C1 AHNAK2 ABCG2 HMGCS1 PEBP1 PROM1 FEZ1 ID4 IFIT1 BEX4 PYCARD EFS CPS1 HMGCS2 C5
SERPINA3 KMO AKR1C2 GSTA4 PDCD4 TSKU ST6GALNAC2 CALML5 1060P11.3 FABP7 CYP27A1 OPN3 FAM107A DAG1 APOE FADS2 ACSL1 PDZK1 DMD LTF VAT1 QPRT ERBB2 SESN1 IGFBP3
ID2 QKI GATM ST6GAL1 C6orf62 HMOX1 S100P PLPP3 FAH CXCL12 LPL PJA2 BBOX1 TMT1A HDAC6 PNRC1 NUPR1 CEBPA BLNK PECR REEP1 CBS NFIL3 SH3BGRL HOXA5
CRYAB ACAA1 PLEKHA5 FOLR1 BEX1

Decreased expression (85):
- SMURF2 (SMAD specific E3 ubiquitin protein ligase 2)
- MRPS12 (mitochondrial ribosomal protein S12)
- PRPF4 (pre-mRNA splicing tri-snRNP complex factor PRPF4)
- PHLDA2 (pleckstrin homology like domain family A member 2)
- FOSL1 (FOS like 1, AP-1 transcription factor subunit)
- MMP3 (matrix metallopeptidase 3)
- NOP56 (NOP56 ribonucleoprotein)
- VCAN (versican)
- ADM (adrenomedullin)
- AKAP12 (A-kinase anchoring protein 12)
- AREG (amphiregulin)
- TFPI (tissue factor pathway inhibitor)
- MALL (mal, T cell differentiation protein like)
- CEMIP2 (cell migration inducing hyaluronidase 2)
- ICAM1 (intercellular adhesion molecule 1)
- DDX21 (DExD-box helicase 21)
- POU2AF1 (POU class 2 homeobox associating factor 1)
- THBS1 (thrombospondin 1)
- IER3 (immediate early response 3)
- CD55 (CD55 molecule (Cromer blood group))
- FHL2 (four and a half LIM domains 2)
- PROCR (protein C receptor)
- IGLJ3 (immunoglobulin lambda joining 3)
- GSPT1 (G1 to S phase transition 1)
- TNFRSF12A (TNF receptor superfamily member 12A)
- TXN (thioredoxin)
- NT5E (5'-nucleotidase ecto)
- NOP16 (NOP16 nucleolar protein)
- CXCL1 (C-X-C motif chemokine ligand 1)
- FILIP1L (filamin A interacting protein 1 like)
- AEBP1 (AE binding protein 1)
- DUSP6 (dual specificity phosphatase 6)
- IL7R (interleukin 7 receptor)
- STEAP1 (STEAP family member 1)
- INPP1 (inositol polyphosphate-1-phosphatase)
- IGKV4-1 (immunoglobulin kappa variable 4-1)
- KRT8 (keratin 8)
- F2RL1 (F2R like trypsin receptor 1)
- RRM2 (ribonucleotide reductase regulatory subunit M2)
- DUOX2 (dual oxidase 2)
- TGFBI (transforming growth factor beta induced)
- GNG11 (G protein subunit gamma 11)
- IGHD (immunoglobulin heavy constant delta)
- MYC (MYC proto-oncogene, bHLH transcription factor)
- MAFF (MAF bZIP transcription factor F)
- CCN1 (cellular communication network factor 1)
- CEMIP (cell migration inducing hyaluronidase 1)
- IGLV3-19 (immunoglobulin lambda variable 3-19)
- PNP (purine nucleoside phosphorylase)
- ABCC4 (ATP binding cassette subfamily C member 4 (PEL blood group))
- CXCL9 (C-X-C motif chemokine ligand 9)
- FAT1 (FAT atypical cadherin 1)
- SERPINE1 (serpin family E member 1)
- TFF3 (trefoil factor 3)
- SLC16A3 (solute carrier family 16 member 3)
- IGHM (immunoglobulin heavy constant mu)
- CD47 (CD47 molecule)
- COL10A1 (collagen type X alpha 1 chain)
- MET (MET proto-oncogene, receptor tyrosine kinase)
- NME1 (NME/NM23 nucleoside diphosphate kinase 1)
- EPHA2 (EPH receptor A2)
- GDF15 (growth differentiation factor 15)
- TIMP1 (TIMP metallopeptidase inhibitor 1)
- ENC1 (ectodermal-neural cortex 1)
- TM4SF1 (transmembrane 4 L six family member 1)
- ASPH (aspartate beta-hydroxylase)
- ENO2 (enolase 2)
- EREG (epiregulin)
- SPTBN1 (spectrin beta, non-erythrocytic 1)
- KRT18 (keratin 18)
- DDAH1 (dimethylarginine dimethylaminohydrolase 1)
- ADAM9 (ADAM metallopeptidase domain 9)
- IDO1 (indoleamine 2,3-dioxygenase 1)
- E2F2 (E2F transcription factor 2)
- CD9 (CD9 molecule)
- ITGB5 (integrin subunit beta 5)
- NNMT (nicotinamide N-methyltransferase)
- GLRX (glutaredoxin)
- CCN2 (cellular communication network factor 2)
- COL1A1 (collagen type I alpha 1 chain)
- SOD2 (superoxide dismutase 2)
- ANXA3 (annexin A3)
- TSPAN4 (tetraspanin 4)
- ACTN1 (actinin alpha 1)
- SOX4 (SRY-box transcription factor 4)
